# CPC006 THP1 6H-quinacrine dihydrochloride dihydrate-10.0

Organism: Homo sapiens
Source: Enrichr library LINCS L1000 Chem Pert
Set type: genes differentially expressed after treatment with a drug or compound
Resource: https://clue.io/

Up-regulated or higher (125):
- ABL1 (ABL proto-oncogene 1, non-receptor tyrosine kinase)
- ABR (ABR activator of RhoGEF and GTPase)
- ACTB (actin beta)
- ADRA1A (adrenoceptor alpha 1A)
- AICDA (activation induced cytidine deaminase)
- AKIRIN2-AS1
- AKR1A1 (aldo-keto reductase family 1 member A1)
- AKR7A2 (aldo-keto reductase family 7 member A2)
- AMZ2 (archaelysin family metallopeptidase 2)
- APOBEC3G (apolipoprotein B mRNA editing enzyme catalytic subunit 3G)
- APOC1 (apolipoprotein C1)
- APOE (apolipoprotein E)
- ARHGAP19 (Rho GTPase activating protein 19)
- ARHGAP22 (Rho GTPase activating protein 22)
- ARHGEF6 (Rac/Cdc42 guanine nucleotide exchange factor 6)
- ARSD (arylsulfatase D)
- ATN1 (atrophin 1)
- ATRX (ATRX chromatin remodeler)
- AURKB (aurora kinase B)
- B4GALT4 (beta-1,4-galactosyltransferase 4)
- BET1 (Bet1 golgi vesicular membrane trafficking protein)
- BIN3-IT1 (BIN3 intronic transcript 1)
- BIRC2 (baculoviral IAP repeat containing 2)
- BRD3OS (BRD3 opposite strand)
- BUB1 (BUB1 mitotic checkpoint serine/threonine kinase)
- C2orf68 (chromosome 2 open reading frame 68)
- C2orf72 (chromosome 2 open reading frame 72)
- CA4 (carbonic anhydrase 4)
- CA6 (carbonic anhydrase 6)
- CALCOCO1 (calcium binding and coiled-coil domain 1)
- CAPRIN1 (cell cycle associated protein 1)
- CARMIL1 (capping protein regulator and myosin 1 linker 1)
- CCDC144A (coiled-coil domain containing 144A)
- CCNA1 (cyclin A1)
- CD3E (CD3 epsilon subunit of T-cell receptor complex)
- CD40 (CD40 molecule)
- CD44 (CD44 molecule (IN blood group))
- CDH15 (cadherin 15)
- CDH17 (cadherin 17)
- CDKN2A (cyclin dependent kinase inhibitor 2A)
- CLCN4 (Cl-/H+ antiporter 4)
- CLCNKB (chloride voltage-gated channel Kb)
- CLEC11A (C-type lectin domain containing 11A)
- CNTNAP2 (contactin associated protein 2)
- COPS7B (COP9 signalosome subunit 7B)
- COPS8 (COP9 signalosome subunit 8)
- CTSB (cathepsin B)
- CTSE (cathepsin E)
- CXCL2 (C-X-C motif chemokine ligand 2)
- DEFB1 (defensin beta 1)
- DENR (density regulated re-initiation and release factor)
- DHRS7 (dehydrogenase/reductase 7)
- DIPK1A (divergent protein kinase domain 1A)
- DKFZP434A062 (uncharacterized LOC26102)
- DPYSL3 (dihydropyrimidinase like 3)
- DR1 (down-regulator of transcription 1)
- ECE2 (endothelin converting enzyme 2)
- EFCAB14 (EF-hand calcium binding domain 14)
- ERBB3 (erb-b2 receptor tyrosine kinase 3)
- ESR1 (estrogen receptor 1)
- F13B (coagulation factor XIII B chain)
- FTSJ1 (FtsJ RNA 2'-O-methyltransferase 1)
- FXYD5 (FXYD domain containing ion transport regulator 5)
- G6PC2 (glucose-6-phosphatase catalytic subunit 2)
- GDF10 (growth differentiation factor 10)
- GNL3L (G protein nucleolar 3 like)
- GPER1 (G protein-coupled estrogen receptor 1)
- GPR37 (G protein-coupled receptor 37)
- GRIK2 (glutamate ionotropic receptor kainate type subunit 2)
- GTF2H3 (general transcription factor IIH subunit 3)
- GUCY1B2 (guanylate cyclase 1 soluble subunit beta 2 (pseudogene))
- GYG2 (glycogenin 2)
- GYS1 (glycogen synthase 1)
- HBB (hemoglobin subunit beta)
- HDAC6 (histone deacetylase 6)
- IFNA14 (interferon alpha 14)
- IQGAP1 (IQ motif containing GTPase activating protein 1)
- ITGB3 (integrin subunit beta 3)
- ITM2B (integral membrane protein 2B)
- ITPR1 (inositol 1,4,5-trisphosphate receptor type 1)
- IVD (isovaleryl-CoA dehydrogenase)
- JAG1 (jagged canonical Notch ligand 1)
- JPT2 (Jupiter microtubule associated homolog 2)
- KCNK1 (potassium two pore domain channel subfamily K member 1)
- KDM4A (lysine demethylase 4A)
- KIAA0509
- KIAA0513 (KIAA0513)
- KIF18B (kinesin family member 18B)
- KLF9 (KLF transcription factor 9)
- KLHL26 (kelch like family member 26)
- LAMP2 (lysosome associated membrane protein 2)
- LRPAP1 (LDL receptor related protein associated protein 1)
- LSM14A (LSM14A mRNA processing body assembly factor)
- MAP7D1 (MAP7 domain containing 1)
- MPP3 (MAGUK p55 scaffold protein 3)
- MYC (MYC proto-oncogene, bHLH transcription factor)
- NOSIP (nitric oxide synthase interacting protein)
- NOTCH1 (notch receptor 1)
- NR0B1 (nuclear receptor subfamily 0 group B member 1)
- NR0B2 (nuclear receptor subfamily 0 group B member 2)
- NUP93 (nucleoporin 93)
- OAT (ornithine aminotransferase)
- ORC1 (origin recognition complex subunit 1)
- OXA1L (OXA1L mitochondrial inner membrane insertase)
- P4HA2 (prolyl 4-hydroxylase subunit alpha 2)
- PCGF2 (polycomb group ring finger 2)
- PLEKHH3 (pleckstrin homology, MyTH4 and FERM domain containing H3)
- PRPF18 (pre-mRNA processing factor 18)
- PRR14L (proline rich 14 like)
- RAB3GAP2 (RAB3 GTPase activating non-catalytic protein subunit 2)
- RAC2 (Rac family small GTPase 2)
- REEP5 (receptor accessory protein 5)
- SLC17A7 (solute carrier family 17 member 7)
- SORBS3 (sorbin and SH3 domain containing 3)
- SPICE1 (spindle and centriole associated protein 1)
- TAPBPL (TAP binding protein like)
- TCP10L (t-complex 10 like)
- TFDP2 (transcription factor Dp-2)
- TLCD3A (TLC domain containing 3A)
- TNK2 (tyrosine kinase non receptor 2)
- TWF2 (twinfilin actin binding protein 2)
- ZNF10 (zinc finger protein 10)
- ZNF132 (zinc finger protein 132)
- ZNF407 (zinc finger protein 407)
- ZNF821 (zinc finger protein 821)

Down-regulated or lower (78):
DPF2, PPP1R13B, REEP4, NPEPL1, PKLR, COPE, FAM50A, RBMS1, NIBAN1, SIKE1, MBNL1, DCAF10, EID1, EFCAB14, NUSAP1, ABHD2, BRD7, RPL18, EVI5, SCARB1, ATP5MJ, VCAN, SOX11, MPC1, CENPS,
CRY2, CUL4B, JUN, CORIN, GRB10, HOXA10, CAPN10, RPA1, FCAR, SPEN, COBLL1, IFT81, SSTR3, GPATCH8, H2AC11, ETV6, ARL2BP, NRAS, RASA1, GATA3, ASAP2, SMNDC1, CACNA1A, HPRT1, FLNB,
RTL8C, ZMYM2, CROCC, CAPRIN2, NOLC1, IDH2, GOLGB1, CASP2, GNA11, PIP4K2B, CPE, AKT3, GRID2, QTGAL, PSMG1, ACTL7A, NALF2, ERC2, HAUS6, PLXNA1, TMEM267, EYA2, CDC14A, CYB561, RGS5,
CRTC3, CYP2W1, DHCR24
